# GSE226285 2 V 0 GLUTATHIONE HUMAN

Organism: Homo sapiens
Source: Enrichr library RummaGEO DrugPerturbations 2025
Set type: genes differentially expressed after treatment with a drug or compound
Resource: https://rummageo.com/

Up-regulated or higher (272):
ABL2, ADAMTS1, ADM, AIPL1, AK8, AMOTL2, ANKRD1, ANO9, ARID5A, ARMC5, ATP4B, ATXN7, AURKA, BDNF, BRD2, C11orf91, C8orf33, CALHM1, CASC3, CCDC142, CCDC150, CCDC78, CCDC97, CCN2, CD160,
CDC42EP3, CDH12, CDK12, CDK5R1, CEACAM19, CFAP251, CHRNB2, CHST3, CHSY1, CLEC18B, CLPTM1L, CNTF, COA7, COQ10A, CORO1C, CRK, CTCF, CTNS, CTPS1, CUL3, CWC25, CYP27B1, DDIAS, DDX51, DDX52,
DDX55, DICER1, DIDO1, DIMT1, DIPK2A, DNAJB1, DNAJC2, DOK3, DPYS, DUS1L, DYRK3, EDC3, EDRF1, EGR3, EID3, EIF1AD, ENC1, EPC1, ESF1, ETS2, EXT1, EZR, F2RL1, FAM13B, FAM217B,
FAM53C, FCGR2A, FERMT3, FGFR1, FNIP1, FOSB, FOSL1, FTSJ3, GEN1, GHRH, GHSR, GJA1, GJB7, GLS2, GMEB1, GNL3, GNPDA1, GPLD1, GPR135, GPR32, GPR75, GTF3C4, GTPBP4, H2AC12, H2AC4,
H2BC18, HBEGF, HGS, HNRNPH1, HNRNPH3, HOMER1, HSPA2, HSPA8, IFFO2, IL1RAP, IL31, IQCJ-SCHIP1, IRGC, IRS2, JUN, KCNF1, KCNH2, KCTD5, KIAA1755, KLHL10, KRT80, L3HYPDH, LAMB4, LATS2, LPCAT1,
LRRC58, LTV1, LYAR, MAFK, MALT1, MAP2K3, MAP3K14, MAPK15, MB21D2, MDFI, MDN1, MED17, MEPCE, METTL1, MFAP3, MPHOSPH10, MRNIP, MROH6, MRPL41, MSANTD3, MTCL1, MTX3, MYC, MYO3B, NABP1,
NECAB2, NEK6, NGDN, NKRF, NNAT, NOC3L, NOL11, NOL8, NR4A3, NUP58, PADI1, PANX1, PCF11, PCSK7, PER2, PERCC1, PFKFB3, PHAX, PHRF1, PILRB, PKD2L1, PLOD2, PLXNC1, POLE, POLE3,
PPAN-P2RY11, PPP1R10, PPRC1, PRDM2, PRICKLE2, PTGER4, PUM3, QSOX2, RAPGEF6, RBM28, RC3H2, REC8, RGS2, RIOK1, RLF, RUSC2, SAMD4A, SCHIP1, SEBOX, SERTAD1, SERTAD4, SH2D5, SHQ1, SLC16A8, SLC23A3,
SLC2A9, SLC7A6, SLC8A2, SLFNL1, SMAD7, SMG8, SMG9, SMIM5, SNAI2, SNRNP70, SNX5, SOX4, SPDL1, SPINK6, SPOCK2, SPTBN5, SREK1, SRF, SRGAP1, SRRM2, STC1, STK38L, STX3, SYDE2, SYNM,
TAF15, TAF5L, TAS1R3, TBC1D7, TBX15, TBX3, TDG, TENT5A, THAP1, THBS1, TLCD3A, TLE4, TMEM87A, TOP3A, TRAF3IP3, TRMT6, TSC1, TSC22D2, TSR1, TTPA, TUFT1, U2AF1, USP36, UTP11, UTP3,
VPS37B, WDR75, YARS2, YJEFN3, ZBTB43, ZC3H11B, ZC3H12B, ZC3HAV1, ZCCHC2, ZNF121, ZNF180, ZNF202, ZNF26, ZNF317, ZNF335, ZNF35, ZNF407, ZNF574, ZNF713, ZP4, ZSCAN25, ZSWIM6

Down-regulated or lower (292):
ABCG1 ABHD8 ABLIM3 ADAM15 ADD3 AGO1 AHCYL1 AKR1E2 AKTIP AMFR ANKRD39 ANO5 AP2A1 APAF1 APLP1 APLP2 ARAP1 AREG ARL4D ARL6IP5 ARRB2 ATOSB ATP1A4 ATP6AP2 AUH
BBC3 BLVRA BORCS6 BSG BTG2 BTN3A3 C12orf57 C14orf132 C15orf62 CALCOCO1 CALM3 CALR CAPN1 CASK CCNDBP1 CCNG2 CCNI CD109 CD151 CD99 CDC42EP4 CDIPT CDS2 CEP126 CHD3
CLDN12 CLMN CLSTN1 CNTNAP3C COLGALT1 CORO2A CRTAP CTDSP2 CTSB CYB5R3 CYP2R1 CYP3A5 DCAF11 DDIT4 DEDD2 DHRS3 DMXL2 DNAAF9 DNAJC22 DNAJC27 EFNB1 ERBB3 ESYT1 FAM236B FAM90A11
FBXO2 FBXO32 FBXO43 FBXO46 FGD6 FIG4 FKBP8 FLII FNDC5 FUCA1 FURIN FZR1 GAL3ST1 GALM GAPDH GATA1 GDE1 GNS GPANK1 GPBP1L1 GPRC5C GPX1 GPX4 GRHPR H6PD
HBP1 HMGCL HOXA3 HSD17B11 HSD3B7 IER5L IFNAR2 IFT27 ILK ING4 IQSEC2 IRF2 IRF2BPL ITGAM ITGB3 ITM2C ITPKC ITSN2 JMY JUP KATNAL1 KDELR1 KIAA0319L KLF3 KLF9
KLHL24 LAMA5 LAPTM4A LARP6 LIMK1 LIPM LMNB2 LRP10 MAGED2 MAN2B1 MAOA MAP3K12 MAPK9 MAPRE3 MARCHF2 MARCHF8 MB MBTPS1 MED25 METTL27 METTL9 MICB MLYCD MNX1 MVP
MYL6B NBDY NBEAL1 NBPF14 NCK1 NDUFA2 NDUFS8 NEO1 NFAT5 NFKB2 NHSL3 NINJ1 NINL NOL4L NOTCH3 NRM NTPCR NUCB1 NUDT18 ORAI3 OS9 PBXIP1 PCMTD1 PCNA PDIA3
PDK2 PEDS1 PGM1 PHF12 PHF21A PINK1 PITPNM1 PLBD2 PLCXD1 PLXNB2 PMEL POU2AF3 PRCD PRICKLE3 PRKCA PRKCSH PROB1 PSMG4 PTGES PTPRN2 PTPRU PTTG1IP QARS1 QSOX1 RAB11A
RAB11FIP5 RAB3D RB1CC1 RBBP8NL RELB RGS17 RIPK4 RNF145 RNF44 RNPEP RPN1 RPS6KA2 RPS6KA3 RSBN1L SARAF SATB1 SBNO2 SCTR SCYL1 SDC1 SDC3 SDCCAG8 SDF4 SEMA4C SEPTIN1
SERINC3 SEZ6L2 SFTPA2 SGCB SH3GLB1 SIN3A SIPA1L3 SLC17A5 SLC25A27 SLC2A11 SLC38A1 SLC39A1 SLC50A1 SLC6A15 SLX1A SMIM14 SNX27 SNX33 SPATA24 SPSB2 SRGAP2 SRPX STYXL1 TBC1D17 TCIRG1
TCP11L2 TFEB TGIF1 TLN1 TMBIM1 TMEM129 TMEM205 TMEM71 TMEM87B TNFAIP2 TP53INP1 TPRG1 TRAF3IP2 TRIM11 TRIM8 TRIOBP TTC9C TUT1 TWF2 UBALD2 UBL4A UBXN6 USP11 USP17L1 USP17L4
USP35 USP9X UTRN VMP1 VPS13C VPS37D ZBTB25 ZFP62 ZFYVE1 ZFYVE19 ZNF436 ZNF516 ZNF564 ZNF57 ZNF627 ZNF774 ZSWIM4

Study: GSE226285
